Gene list: CRCGN011_HEPG2_24H:M03
Species: Homo sapiens
Database: Harmonizome dataset Carcinogenome Chemical Perturbation Carcinogenicity Signatures
Description: resorcinol 9.75 um perturbation at 24 h in HEPG2 (Carcinogenome)
Set type: small molecule perturbation
Association: gene-small molecule perturbation associations by differential expression of gene following small molecule perturbation
Measurement: gene expression by L1000 assay

Increased expression (35):
- GPER1 (G protein-coupled estrogen receptor 1)
- RPP38 (ribonuclease P/MRP subunit p38)
- LCN2 (lipocalin 2)
- INPP4B (inositol polyphosphate-4-phosphatase type II B)
- CARMIL1 (capping protein regulator and myosin 1 linker 1)
- AMDHD2 (amidohydrolase domain containing 2)
- SQOR (sulfide quinone oxidoreductase)
- CIAO3 (cytosolic iron-sulfur assembly component 3)
- NUDT9 (nudix hydrolase 9)
- SSBP2 (single stranded DNA binding protein 2)
- ETS1 (ETS proto-oncogene 1, transcription factor)
- HPRT1 (hypoxanthine phosphoribosyltransferase 1)
- MEST (mesoderm specific transcript)
- WDTC1 (WD and tetratricopeptide repeats 1)
- STK10 (serine/threonine kinase 10)
- LOC122526780 (uncharacterized LOC122526780)
- GSTZ1 (glutathione S-transferase zeta 1)
- CYCS (cytochrome c, somatic)
- SMIM40 (small integral membrane protein 40)
- CASP3 (caspase 3)
- GARRE1 (granule associated Rac and RHOG effector 1)
- BAD (BCL2 associated agonist of cell death)
- UBA2 (ubiquitin like modifier activating enzyme 2)
- DOCK2 (dedicator of cytokinesis 2)
- TUT1 (terminal uridylyl transferase 1, U6 snRNA-specific)
- EZH2 (enhancer of zeste 2 polycomb repressive complex 2 subunit)
- CORT (cortistatin)
- IKBKE (inhibitor of nuclear factor kappa B kinase subunit epsilon)
- UGP2 (UDP-glucose pyrophosphorylase 2)
- PARP2 (poly(ADP-ribose) polymerase 2)
- NDUFS3 (NADH:ubiquinone oxidoreductase core subunit S3)
- DOK5 (docking protein 5)
- ADGRA3 (adhesion G protein-coupled receptor A3)
- CASP10 (caspase 10)
- DEPTOR (DEP domain containing MTOR interacting protein)

Decreased expression (26):
- TUBB6 (tubulin beta 6 class V)
- TM9SF3 (transmembrane 9 superfamily member 3)
- CDC20 (cell division cycle 20)
- FBXL12 (F-box and leucine rich repeat protein 12)
- ZMIZ1 (zinc finger MIZ-type containing 1)
- FABP5 (fatty acid binding protein 5)
- GRWD1 (glutamate rich WD repeat containing 1)
- GDF15 (growth differentiation factor 15)
- PCK2 (phosphoenolpyruvate carboxykinase 2, mitochondrial)
- SLC35F2 (solute carrier family 35 member F2)
- YTHDF1 (YTH N6-methyladenosine RNA binding protein F1)
- TOMM34 (translocase of outer mitochondrial membrane 34)
- TMSB4X (thymosin beta 4 X-linked)
- C5 (complement C5)
- BPHL (biphenyl hydrolase like)
- WASHC4 (WASH complex subunit 4)
- SPAG4 (sperm associated antigen 4)
- BTAF1 (B-TFIID TATA-box binding protein associated factor 1)
- TNFSF9 (TNF superfamily member 9)
- NMT1 (N-myristoyltransferase 1)
- PLEKHJ1 (pleckstrin homology domain containing J1)
- CDC42SE1 (CDC42 small effector 1)
- ESRP2 (epithelial splicing regulatory protein 2)
- SLC25A16 (solute carrier family 25 member 16)
- SEC22A (SEC22 homolog A, vesicle trafficking protein)
- TCFL5 (transcription factor like 5)
